Gene set: A549 SELISISTAT 10UM 24H
Species: Homo sapiens
Database: Enrichr library Sciplex Drug Perturbation Signatures 2025
Set type: genes differentially expressed after treatment with a drug or compound
Resource: https://jaspar.elixir.no/

Up-regulated or higher (499):
ATAD5, NONO, RSL24D1, PDE10A, POLE, BSDC1, LDHB, CLTC, BZW2, ADGRE5, KHSRP, DGKD, LAMC1, NPRL3, PRPF40A, CYRIB, KHDRBS1, SNRPA, USP11, PUM1, NPM1, RPL39, UBE2M, PPP1CB, PUM2,
AKR1C2, UBA2, BOP1, MYBL2, ZBTB38, KDM2A, TAF15, KEAP1, RBM25, TRAPPC12, CAMSAP2, UBE2E1, TNFRSF12A, THOC1, LARP4, SLC38A1, DIAPH1, RPL15, ERC1, RBM26, MTCL2, RPL30, RACK1, RPL13A, CAV1,
XRCC5, NIPBL, SCAF1, AATF, MYO10, AK1, RBM15, SMG1, USP33, ZNF609, CCT6A, UPF1, ELOVL5, CHD4, SFTPA2, CENPP, BRI3BP, HMGA1, DSTN, NIBAN1, NQO1, NUP98, SPTAN1, HNRNPC, ZNF37A,
AAK1, LITAF, PA2G4, PACS1, PAFAH1B2, TXNRD1, MPZL1, VDAC1, CA12, HSPH1, RPL27A, IQCB1, UCHL1, MACF1, DCBLD2, HUWE1, CEBPZ, HECTD1, RNF216, NFE2L1, ABL2, PRELID1, GRB10, SNRPB, ELOF1,
ZNF146, TAOK1, HNRNPU, PPFIA1, TIMM50, BRCA1, RNF38, HNRNPA0, LRRFIP1, DUS2, CCDC137, SH2D4A, RSL1D1, FNBP4, ANKRD11, GNPDA1, NR2C2, EIF3I, CSNK1D, CD44, ASAP1, TRIO, SLK, UBC, TRIM25,
C1QBP, HSPD1, RPS6, REXO2, CTNNB1, PRRC2B, FAM168B, PMPCA, FLNA, NAA50, GABPB1, NRBP1, ADRM1, NAP1L4, NARS1, ZKSCAN1, DDX6, ALDH3A1, ANO10, FTL, SYNE1, SNTB2, TNFRSF10A, KMT2C, PRKDC,
PUF60, DLG5, ZMYND11, ABCC2, SET, CSNK2A2, EPRS1, ANXA1, KDM2B, FUS, RIC8B, BRIP1, RPS14, THOC2, ABR, PRPF8, HCFC1, SELENOI, PCSK6, EIF1, MGST1, CLIP1, ARHGAP35, UGDH, GPR161,
COX8A, DOCK5, MTHFD2, EIF3H, SERGEF, CCNI, SRRM2, FANCA, RPS2, SLA2, PDSS2, RSPO3, VIM, SLC30A5, GPHN, TUFM, DDRGK1, NCKAP1, FTH1, PELP1, IL6ST, RLIM, NOB1, NUP62, H1-10,
RPS13, DMXL2, MCPH1, LONP1, NAV3, PLPP1, QRICH1, SNX17, CENPO, TCEA1, OSGIN1, ITPRIPL2, PLEC, SMG7, CEP95, CEP104, MTHFD1L, YME1L1, USP36, PSMD1, KPNB1, MASTL, RAI14, DPP9, CCNT1,
CTCF, CCND1, CDV3, SQSTM1, HSPA9, MARCHF5, CSE1L, YARS1, PHLPP1, UBR5, MAP1B, LTAP1, CELF1, ATRX, MAP2K1, UBB, RICTOR, MAP7, PLOD2, CLPTM1, GSE1, ATXN7L1, ZNF207, TRIM5, OGFOD1,
CENPB, KRT7, DST, SON, HNRNPR, WRN, MTPN, TNPO1, RPL7, MED13, SLC7A11, GART, CDK6, WAC, DDX50, CSRP1, MYO5C, BAZ2A, MICAL3, SH3KBP1, AGO2, NOLC1, UGGT2, ANKRD17, MAP4K4,
STAT1, EVI5, PTBP1, ESF1, NVL, GTPBP4, MRPS11, PTGR1, AKR1C1, NPAS2, LARP1, BUD23, NDC1, GTF3C1, TRIB3, S100A6, NOP56, NOP2, OSMR, CNBP, PITX1, HNRNPA2B1, EHD2, ZNF260, BRD4,
ACTN1, PRRC2C, BRD2, ACTG1, ANXA5, RPL18, TOP2B, GPATCH4, GTF3C4, ACOT9, IMMT, DYNC1H1, TUBA1C, KIF21A, ZFHX3, AKR1B1, ZNF710, PRPF4, EPN2, YTHDF2, ADAM17, RBMS1, RNF13, PRKD2, PPP1CA,
SLC3A2, PPP1R9A, AHCTF1, POLDIP3, UBE2Z, DNAJC5, DKC1, TRIM56, PTPRG, NUP160, RRP7A, AKR1B10, EIF6, ILF3, NELFE, MAPK1IP1L, SPPL3, SLFN5, TSR1, RPL8, CCT3, PFN1, MARCHF7, STAT6, YAF2,
CASP8, DIS3L, KLHL23, CAPN2, POLR1A, POLR2A, RTN4, S100A4, STC2, DDX56, SRBD1, CUX1, MBTD1, SLF1, TASOR2, PDCD5, RNF10, GOLPH3, EGFR, CMTM8, SRPK1, CDK12, IPO7, PSMC5, COX6B1,
VEZT, NFE2L2, EIF5, IKBKB, KNL1, ATG101, DYNC1LI2, COA7, TPM3, CERS2, AKR1C3, SLC7A5, KANK1, SLC7A1, RPL19, PSMD8, DNAH14, PXMP2, ZEB1, PPP1R10, BRCA2, ENO1, ADAR, INVS, CHD6,
PSD3, LIMS1, SHKBP1, GCN1, HIPK2, TNPO3, LIN9, RBFOX3, EIF3A, POLK, CCAR1, THRAP3, DNTTIP2, SRPRB, SLC35F3, TMEM143, AFG3L2, ICE2, UBAP1, RAD23B, MCM4, SF3B2, PLEKHB2, PRNP, BMPR1A,
GPC1, GPAT3, UBXN4, RPLP0, ELAC2, MED29, RPL38, CHCHD3, PSPC1, TMEM209, LSM14A, PSMB5, YWHAG, DDX55, NSD1, GLYR1, DHX36, GRB2, RBCK1, CAMK1D, ASPH, HGS, WASF2, LMNA, NUMB,
BBX, CLIC1, TNKS2, AKAP13, YWHAB, SMOX, POLR3A, MYO5A, COASY, CHD8, CDK5RAP2, PAFAH1B1, DOCK10, GCLC, NEMF, TESC, HDAC4, TBC1D5, EEPD1, SMIM44, ZNF148, PRDX1, H3-3B, CCDC14, PCNX2,
NUFIP2, UBE2G1, DIDO1, MRTO4, SERPINA2, ATAD2, TNPO2, RBBP6, SEC24B, ECPAS, NEBL, WDHD1, NOP58, SF1, SH3PXD2A, JMJD1C, TARS1, SPTBN1, HSP90AA1, AKAP10, FASN, NACA, NETO2, PYGB

Down-regulated or lower (500):
ABCC3, ABCC4, ACOX1, ACTN4, ACTR3, ADAM10, ADGRG6, AGR2, AGTPBP1, AHCYL1, AHCYL2, AKT3, ALCAM, ALDH1A1, ANKRD33B, ANO6, ANXA2, ANXA4, AOPEP, AP2A1, AP2B1, APP, ARHGAP12, ARHGAP18, ARHGAP24,
ARHGAP26, ARHGAP5, ARHGEF10, ARHGEF12, ARHGEF28, ARHGEF3, ARID4B, ARL17B, ARMH3, ATOSA, ATP6V1A, ATRN, ATXN1, ATXN2, B4GALT5, BASP1, BAZ2B, BCAS1, BCAS3, BCL11B, BCL2L1, BCR, BICC1, BMPR1B, C2CD5,
C5, CAAP1, CACNA1D, CACNA2D1, CACNG8, CADM1, CADM2, CALD1, CALR, CAPN7, CAPNS1, CARMIL1, CCDC57, CD109, CDKAL1, CDR2, CEACAM6, CEMIP2, CEP112, CFH, CHSY1, CKAP5, CLASP2, CLDN2, CLIP2,
CMIP, CNKSR3, CNTN1, CNTNAP3B, COBL, COL4A3, COL5A2, COMMD1, COMMD10, COP1, CP, CPLANE1, CPLX2, CPPED1, CPT1A, CRIM1, CRK, CRLF3, CRLS1, CSGALNACT1, CSTPP1, CUL3, CUL5, CYB5B, CYP24A1,
DAPK1, DARS1, DCAF6, DCDC2, DDX42, DENND1A, DHX8, DKK1, DNAAF9, DNAH5, DNAJC7, DOCK1, DPP8, DPY19L1, DSCAM, DSG2, DSPP, DYM, E2F6, EDN1, EEIG1, EGLN1, EHBP1, EIF2AK2, EIF2S3,
EIF4B, ELF3, ELOVL6, EML2, EML4, EPB41, EPB41L1, EPS8, ERC2, ERGIC3, ETFA, ETNK1, ETV6, EXT1, EYA4, EZR, FADS2, FAF1, FAF2, FAM107B, FAM234A, FARS2, FAT1, FCGBP, FGD4,
FGD6, FGG, FHIT, FILIP1, FN1, FOCAD, FRMD3, FYCO1, FZR1, GBE1, GCNT2, GFPT1, GLIS3, GMDS, GMPS, GPATCH2, GPC6, GPR39, GPRIN3, GPX2, GRAMD1A, GRAMD1B, HADHA, HECW1, HERC1,
HIF1A, HIP1, HM13, HNRNPL, HNRNPUL1, HOOK3, HSP90B1, HSPB1, IFT43, IGF1R, IGF2BP3, IGFBP4, IGSF1, IMMP1L, INO80, INSL4, IP6K2, IPO11, IQCJ-SCHIP1, ITFG1, ITGAV, ITGB1, JAK1, KANSL1, KCNT2,
KDM3B, KHDC4, KIF13B, KLF12, KLF5, KRT18, KRT8, KRT81, LAMA5, LAMB1, LARGE1, LDHA, LDLRAD4, LGR4, LIPH, LLGL2, LMAN1, LMCD1, LPGAT1, LPP, LRBA, LRP10, LRP6, LSM12, MACROD2,
MAML2, MAML3, MAP4K3, MAPK6, MB21D2, MBTPS1, MCU, MEF2D, MEIS3, METAP2, MGLL, MIA3, MIER1, MKI67, MON2, MPG, MSI2, MTUS1, MUC5AC, MUC5B, MUSK, MVP, MYADM, MYO15B, MYO1E,
NBAS, NBEAL1, NCAPD2, NCKAP5, NCOA1, NCOA2, NCOR1, NECTIN2, NEDD4L, NF1, NFIA, NHSL1, NINL, NOD1, NPEPPS, NR2F2, NR3C1, NRP2, NSMCE2, NT5C2, NTRK3, NUCB1, NUP210, OAZ1, OPHN1,
OSBPL10, OSBPL9, OSGIN2, P4HA1, PALLD, PANK2, PAPSS2, PARD3, PARD3B, PARN, PATJ, PAWR, PBRM1, PBX1, PBX3, PCDH9, PCDHB16, PCM1, PCSK5, PDE1C, PDE3A, PDE4B, PDE4D, PDE7A, PDE7B,
PDE8A, PDIA4, PDLIM5, PDXDC1, PDXK, PDZD8, PECR, PER2, PFKFB3, PGAP1, PHACTR2, PHGDH, PHKB, PI4KA, PICALM, PIF1, PIK3C2B, PIK3CB, PIKFYVE, PITPNA, PKP4, PLA2G4A, PLCB1, PLCB4, PLD3,
PLD5, PLEKHA7, PLEKHH2, PLXNB2, PM20D1, POLR2L, POTEF, PPP1R12B, PPP1R13B, PRAG1, PRELID2, PRKCSH, PRMT2, PROCR, PRR11, PRSS23, PRTG, PTBP3, PTPN12, PTPN4, PTPRJ, PTPRK, PTPRM, PTPRS, PUS7,
RAB1A, RABEPK, RALGAPA1, RANBP17, RARRES1, RASA2, RB1CC1, RBM23, RBM39, RBM47, RBM6, RBPMS, RCAN3, RCC1, RERE, RFX7, RHOBTB1, RHOF, RHPN2, RIN2, RNF19A, RNF213, RNF43, ROBO1, ROCK1,
ROCK2, RORA, RPRD2, RPS16, RPS21, RPS24, RPS6KA3, RPS8, RRBP1, RSPRY1, RSU1, RTTN, S100PBP, SBNO1, SCD, SCN9A, SEC11A, SEC23A, SEMA3C, SERINC5, SESTD1, SGMS1, SGPP1, SHPRH, SIDT1,
SINHCAF, SIPA1L3, SKIC3, SKP1, SLC12A2, SLC22A23, SLC22A3, SLC41A2, SLIT3, SMAD2, SMAD6, SMC6, SMURF2, SNRNP200, SNX14, SPAG1, SPATS2, SPINT2, SPRED1, SPRED2, SREBF1, SREBF2, SRGAP1, SRSF4, SSH2,
ST6GAL2, STAT3, STT3B, SURF4, SYNE2, SYNRG, TACC1, TANK, TAOK3, TAPBP, TATDN1, TAX1BP1, TBC1D15, TBC1D22A, TBC1D8, TBL1XR1, TFDP2, TFPI, TGFBI, TGFBR2, TGFBR3, TGIF1, TGM2, TGOLN2, THRB,
THSD4, THSD7A, TKT, TMEM135, TMEM156, TMEM41A, TMEM65, TMOD3, TMSB4X, TNFRSF21, TNRC6B, TNS3, TP63, TPGS2, TPM4, TRAM1, TRIM14, TRIM33, TRPM7, TSLIG1, TSPAN4, TUT4, TXN2, UBE2D2, UBE2K,
UBE2N, UBE2R2, UGGT1, UNK, USP3, USP9X, UTRN, VMP1, VPS13C, VPS41, VTI1A, WDR12, XPNPEP3, XPO4, YIPF4, YWHAZ, ZBTB20, ZC3HAV1, ZDHHC9, ZMYM4, ZNF277, ZNF346, ZNF618, ZNF652, ZNF704
